Organism: Homo sapiens
Source: CM4AI KOLF21J CRISPRi Gene Perturbation Atlas, Harmonizome

Up-regulated genes (272):
ABCC11, ABCG8, ACP7, ACSBG2, ADI1, ADRB1, AGBL4, AGXT2, ALAS2, ALOX15, ANGPT1, ANXA10, APBA2, APOBEC3A, APOC4, APOL3, ARHGAP20, ARL14EPL, ARL5B, ARX, ASB4, ATG12, ATP1B1, ATXN1L, B4GALT1,
BHLHE40, BMAL1, BMP7, BORCS8, BTK, C17orf113, C1orf105, C1orf146, C4orf36, C8G, C8orf74, CALCOCO1, CAMK2B, CCDC27, CCR7, CD151, CD22, CDH2, CDHR4, CDKN2B, CELSR1, CENPT, CHADL, CHCHD4, CHMP4C,
CIAO2B, CIMAP1B, CIMIP2A, CLDN9, CLNK, CLUL1, CNGB3, CNR1, CNTNAP3C, COL11A2, COL17A1, COL4A5, COPZ2, COX8C, CPEB1, CRTAM, CRYBB3, CRYGB, CRYGN, CSAG3, CTXND2, CX3CR1, CYP3A4, CYP4A22, DAO,
DBNDD1, DDX18, DDX43, DEFB1, DNAH1, DNAJC3, DOCK10, DPAGT1, DUSP8, EFCAB12, ENTPD8, EPGN, EPN3, ERBB4, ERFE, ERP44, EXOC6B, FABP1, FAM163A, FAM209A, FAM209B, FAM240C, FAM90A1, FERMT2, FMOD,
FNDC1, FOSB, FOXA2, FOXD1, FUT1, GABRA1, GABRA4, GATA3, GFRA4, GNB5, GNRH1, GPR35, GPR61, GRIN2C, GRM7, GSC, GSC2, GSDMA, GSTT2, GUCD1, GUCY2F, HCFC1, HDAC11, HDDC2, HGD,
HHIPL2, HLF, HMX3, ICAM2, IL21R, INO80B, IQCF2, ISM2, ITGAL, ITK, KBTBD6, KDM3B, KDM4A, KDM6B, KY, LAIR1, LMX1B, LOC114841035, LRRC24, LSM7, LY6G6F, MAB21L1, MAGEA3, MAGI1, MAP1LC3C,
MAP2K5, MB, MDFIC2, MEGF6, MIP, MR1, MS4A4E, MSI2, MSMP, MTTP, MVB12B, MYBPC3, MYCBP2, MYLK3, MYO1G, MZB1, NACA2, NBPF20, NCF1, NDC1, NDP, NDRG1, NECTIN4, NEK8, NPBWR1,
NPFF, NPHS2, NR0B1, NR1I2, NR5A1, NUTM2G, OCM, OLFM4, OPTC, OR51A4, OR52E5, ORM2, PARP4, PAX9, PDIK1L, PGM2L1, PHF2, PHF21B, PHF3, PIGZ, PLCZ1, POLR2F, POU5F2, PPP1R27, PPP4R1,
PPY, PRDM1, PRF1, PRKAB2, PRMT8, PRSS21, PSORS1C1, PTP4A2, PVRIG, RABGAP1L, RBM20, RDH11, RGCC, RGS13, RIMBP2, RNF17, RTCA, S1PR4, SARS2, SCIN, SH3TC2, SLC23A1, SLC5A11, SLC6A1, SLC6A3,
SLC9C2, SLX1A, SOX1, SRL, SRMS, STMND1, STX11, STYXL2, SWI5, SYTL3, TAS1R1, TBP, TBXT, TDRD6, TEX48, TFEC, TINAG, TMEM100, TMEM237, TMEM59, TMPRSS3, TNFRSF19, TRADD, TRAPPC2, TRIM55,
TRIM77, TSBP1, TSHZ3, TXNIP, UFSP2, UNC13C, UVRAG, VWF, WFDC11, XKR3, YDJC, ZBTB39, ZG16, ZIM2, ZMYND12, ZNF366, ZNF556, ZNF648, ZNF804A, ZNF827, ZSCAN10, ZSWIM2

Silenced gene: TNFRSF10B
